# c-Kit-IN-1_hTERT-HPNE

Organism: Homo sapiens
Source: Harmonizome dataset Tahoe Therapeutics Tahoe 100M Perturbation Atlas
Set type: drug perturbation
Association: gene-drug perturbation associations by differential expression of gene following drug perturbation
Measurement: gene expression by RNA-seq

c-Kit-IN-1 perturbation in hTERT-HPNE cell line (Tahoe Therapeutics)

Increased expression (100):
- GBE1 (1,4-alpha-glucan branching enzyme 1)
- SOD2 (superoxide dismutase 2)
- FN1 (fibronectin 1)
- KCNMA1 (potassium calcium-activated channel subfamily M alpha 1)
- PLOD2 (procollagen-lysine,2-oxoglutarate 5-dioxygenase 2)
- TRIO (trio Rho guanine nucleotide exchange factor)
- SPAG9 (sperm associated antigen 9)
- FAM13A (family with sequence similarity 13 member A)
- DST (dystonin)
- HIVEP2 (HIVEP zinc finger 2)
- ERO1A (endoplasmic reticulum oxidoreductase 1 alpha)
- JARID2 (jumonji and AT-rich interaction domain containing 2)
- NAMPT (nicotinamide phosphoribosyltransferase)
- NDRG1 (N-myc downstream regulated 1)
- MYH9 (myosin heavy chain 9)
- ROBO2 (roundabout guidance receptor 2)
- FNDC3B (fibronectin type III domain containing 3B)
- P4HA1 (prolyl 4-hydroxylase subunit alpha 1)
- NAV2 (neuron navigator 2)
- FMNL2 (formin like 2)
- CALU (calumenin)
- CXCL8 (C-X-C motif chemokine ligand 8)
- ITPR1 (inositol 1,4,5-trisphosphate receptor type 1)
- GPHN (gephyrin)
- STC1 (stanniocalcin 1)
- HSPA5 (heat shock protein family A (Hsp70) member 5)
- ADM (adrenomedullin)
- RUNX1 (RUNX family transcription factor 1)
- LDHA (lactate dehydrogenase A)
- ATP2B1 (ATPase plasma membrane Ca2+ transporting 1)
- MMAB (metabolism of cobalamin associated B)
- SLC2A3 (solute carrier family 2 member 3)
- RBMS3 (RNA binding motif single stranded interacting protein 3)
- ITGB1 (integrin subunit beta 1)
- HSP90B1 (heat shock protein 90 beta family member 1)
- SPTBN1 (spectrin beta, non-erythrocytic 1)
- ELL2 (elongation factor for RNA polymerase II 2)
- ZNF292 (zinc finger protein 292)
- CANX (calnexin)
- ASAP1 (ArfGAP with SH3 domain, ankyrin repeat and PH domain 1)
- HELZ (helicase with zinc finger)
- AMPD3 (adenosine monophosphate deaminase 3)
- NUP58 (nucleoporin 58)
- EEF1A1 (eukaryotic translation elongation factor 1 alpha 1)
- KDM3A (lysine demethylase 3A)
- PTK2 (protein tyrosine kinase 2)
- BHLHE40 (basic helix-loop-helix family member e40)
- SEC24D (SEC24 homolog D, COPII component)
- SLC5A3 (solute carrier family 5 member 3)
- COL8A1 (collagen type VIII alpha 1 chain)
- ALCAM (activated leukocyte cell adhesion molecule)
- RBPJ (recombination signal binding protein for immunoglobulin kappa J region)
- LRRC49 (leucine rich repeat containing 49)
- RLF (RLF zinc finger)
- MACF1 (microtubule actin crosslinking factor 1)
- FNDC3A (fibronectin type III domain containing 3A)
- ROBO1 (roundabout guidance receptor 1)
- GOLGA4 (golgin A4)
- PTPRM (protein tyrosine phosphatase receptor type M)
- TNPO1 (transportin 1)
- ASPH (aspartate beta-hydroxylase)
- ADAM9 (ADAM metallopeptidase domain 9)
- ARRDC3 (arrestin domain containing 3)
- ZBTB38 (zinc finger and BTB domain containing 38)
- RNF145 (ring finger protein 145)
- USP3 (ubiquitin specific peptidase 3)
- APP (amyloid beta precursor protein)
- RND3 (Rho family GTPase 3)
- HUWE1 (HECT, UBA and WWE domain containing E3 ubiquitin protein ligase 1)
- PRELID2 (PRELI domain containing 2)
- TNFAIP3 (TNF alpha induced protein 3)
- OGA (O-GlcNAcase)
- BNIP3L (BCL2 interacting protein 3 like)
- FNIP1 (folliculin interacting protein 1)
- ZFAND3 (zinc finger AN1-type containing 3)
- BTAF1 (B-TFIID TATA-box binding protein associated factor 1)
- STAT3 (signal transducer and activator of transcription 3)
- UBA6 (ubiquitin like modifier activating enzyme 6)
- KDM2A (lysine demethylase 2A)
- MXI1 (MAX interactor 1, dimerization protein)
- ANO6 (anoctamin 6)
- ANK2 (ankyrin 2)
- NBAS (NBAS subunit of NRZ tethering complex)
- MMP12 (matrix metallopeptidase 12)
- AP3B1 (adaptor related protein complex 3 subunit beta 1)
- COG6 (component of oligomeric golgi complex 6)
- DYNC1H1 (dynein cytoplasmic 1 heavy chain 1)
- MEIS1 (Meis homeobox 1)
- FBN1 (fibrillin 1)
- CPEB2 (cytoplasmic polyadenylation element binding protein 2)
- MAP2K1 (mitogen-activated protein kinase kinase 1)
- RAB1A (RAB1A, member RAS oncogene family)
- CLTC (clathrin heavy chain)
- PDGFC (platelet derived growth factor C)
- DDIT4 (DNA damage inducible transcript 4)
- MAP4K5 (mitogen-activated protein kinase kinase kinase kinase 5)
- NFKB1 (nuclear factor kappa B subunit 1)
- SIPA1L1 (signal induced proliferation associated 1 like 1)
- HIPK2 (homeodomain interacting protein kinase 2)
- SUCO (SUN domain containing ossification factor)

Decreased expression (100):
- AKAP12 (A-kinase anchoring protein 12)
- GAPDH (glyceraldehyde-3-phosphate dehydrogenase)
- VIM (vimentin)
- RPS6 (ribosomal protein S6)
- SERPINE1 (serpin family E member 1)
- ADAMTS6 (ADAM metallopeptidase with thrombospondin type 1 motif 6)
- NALF1 (NALCN channel auxiliary factor 1)
- RPS8 (ribosomal protein S8)
- RPS12 (ribosomal protein S12)
- HLA-B (major histocompatibility complex, class I, B)
- SASH1 (SAM and SH3 domain containing 1)
- FTH1 (ferritin heavy chain 1)
- ACTG1 (actin gamma 1)
- RPL11 (ribosomal protein L11)
- RPLP1 (ribosomal protein lateral stalk subunit P1)
- TMSB10 (thymosin beta 10)
- EGFR (epidermal growth factor receptor)
- COL5A3 (collagen type V alpha 3 chain)
- RPL37A (ribosomal protein L37a)
- RPL31 (ribosomal protein L31)
- RPL13A (ribosomal protein L13a)
- RPL12 (ribosomal protein L12)
- TIMP1 (TIMP metallopeptidase inhibitor 1)
- UACA (uveal autoantigen with coiled-coil domains and ankyrin repeats)
- RAI14 (retinoic acid induced 14)
- RPL19 (ribosomal protein L19)
- COL6A1 (collagen type VI alpha 1 chain)
- RPS3 (ribosomal protein S3)
- RPL34 (ribosomal protein L34)
- TFPI (tissue factor pathway inhibitor)
- RPL9 (ribosomal protein L9)
- RPL35A (ribosomal protein L35a)
- RPLP2 (ribosomal protein lateral stalk subunit P2)
- LIMS1 (LIM zinc finger domain containing 1)
- RPS17 (ribosomal protein S17)
- CLMP (CXADR like cell adhesion molecule)
- ADGRB3 (adhesion G protein-coupled receptor B3)
- ADAMTS12 (ADAM metallopeptidase with thrombospondin type 1 motif 12)
- MAP4K4 (mitogen-activated protein kinase kinase kinase kinase 4)
- RPS23 (ribosomal protein S23)
- RACK1 (receptor for activated C kinase 1)
- PRRX1 (paired related homeobox 1)
- EGR1 (early growth response 1)
- TIMP2 (TIMP metallopeptidase inhibitor 2)
- RPS25 (ribosomal protein S25)
- B2M (beta-2-microglobulin)
- RPS29 (ribosomal protein S29)
- KIAA1549L (KIAA1549 like)
- RPL27 (ribosomal protein L27)
- RPS19 (ribosomal protein S19)
- RPS27A (ribosomal protein S27a)
- FTL (ferritin light chain)
- OXR1 (oxidation resistance 1)
- MT2A (metallothionein 2A)
- RPS13 (ribosomal protein S13)
- LGALS1 (galectin 1)
- RPL26 (ribosomal protein L26)
- ARHGAP24 (Rho GTPase activating protein 24)
- EIF3A (eukaryotic translation initiation factor 3 subunit A)
- SEPTIN11 (septin 11)
- RPL37 (ribosomal protein L37)
- RPL8 (ribosomal protein L8)
- CALD1 (caldesmon 1)
- TPT1 (tumor protein, translationally-controlled 1)
- RPL36 (ribosomal protein L36)
- SLC38A2 (solute carrier family 38 member 2)
- RPL23 (ribosomal protein L23)
- RPL36A (ribosomal protein L36a)
- CCDC102B (coiled-coil domain containing 102B)
- ENO2 (enolase 2)
- RPS14 (ribosomal protein S14)
- RPS27 (ribosomal protein S27)
- MYADM (myeloid associated differentiation marker)
- SIPA1L3 (signal induced proliferation associated 1 like 3)
- RPS21 (ribosomal protein S21)
- HMGA2 (high mobility group AT-hook 2)
- RPS20 (ribosomal protein S20)
- RPL38 (ribosomal protein L38)
- PRSS23 (serine protease 23)
- CCND1 (cyclin D1)
- PDE3A (phosphodiesterase 3A)
- TPM4 (tropomyosin 4)
- RPL10A (ribosomal protein L10a)
- EIF1 (eukaryotic translation initiation factor 1)
- TMEM158 (transmembrane protein 158)
- VEGFA (vascular endothelial growth factor A)
- POTEF (POTE ankyrin domain family member F)
- CD44 (CD44 molecule (IN blood group))
- RPLP0 (ribosomal protein lateral stalk subunit P0)
- RPL35 (ribosomal protein L35)
- ASTN2 (astrotactin 2)
- RPL28 (ribosomal protein L28)
- CD63 (CD63 molecule)
- POMP (proteasome maturation protein)
- YWHAB (tyrosine 3-monooxygenase/tryptophan 5-monooxygenase activation protein beta)
- RPS15 (ribosomal protein S15)
- RPS10 (ribosomal protein S10)
- WNT2B (Wnt family member 2B)
- RPL5 (ribosomal protein L5)
- ATP1B3 (ATPase Na+/K+ transporting subunit beta 3)
